Intrinsically Disordered Ews Fli GSE122535 1
Homo sapiens, Enrichr library RNAseq Automatic GEO Signatures Human

Study: GSE122535
Set type: genes differentially expressed between conditions of a GEO RNA-seq study

Up-regulated or higher (250):
TFPI, AQP1, P4HA2, ANK1, ATP8B2, ITGA6, ST3GAL1, PDLIM4, COL6A1, COL6A3, COL9A2, CXCL12, RP11-231C18.3, NID2, TSC22D1, GYPC, CXCL1, HPCAL1, COL1A2, PI4K2B, PRICKLE2, CDH13, MOB3C, EDNRB, SEMA3A,
ECE1, S100A13, ARHGAP22, SLC9A7, ARPC1B, LIF, RIN2, SLC44A1, MINDY2, COL13A1, ITGA4, TMTC1, PYGB, RFX8, RTL3, MELTF, PRRX1, SNAI2, FBN1, CRISPLD2, ANKRD28, ST8SIA5, ITPR3, NBPF14, SNX14,
PDGFRA, ARL4C, DPYD, ITPRID2, TBC1D8, COTL1, CAMK2D, FN1, SHROOM1, FAP, TGFBI, IGFBP5, IFI30, LAMC1, NTM, DAP, LHFPL2, GLIS3, BMERB1, FGF2, NUCB2, TOM1L2, GPR161, WNT5B, CHST14,
IGFBP6, SOX9, GSN, FAM3C, FRMD4A, EFEMP2, PARP3, ITGB1, F2R, FKBP10, FMN1, PRDM8, C11orf87, MEGF10, TSPAN5, IL6ST, TICAM2, UGCG, LOXL2, ERAP1, SUCNR1, CARD10, HOMER3, SFRP1, AC090094.1,
KDELR3, SLC20A1, COLEC12, SLC4A7, ARL6IP5, HNMT, NBL1, APLP2, ITGA10, CD70, ARSJ, LAMA4, BICC1, SHISA2, NUAK1, VSIG10, THBS3, PKIA, LTBP1, MAML2, THSD4, ABR, PSD3, SMIM3, MSRB3,
MLPH, SATB2, PITPNM3, CPQ, FABP5, DKK3, VEGFA, AK5, SIX1, IER3, TNFAIP2, LGALS1, WNT5A, PLK2, SNX7, INPPL1, AHR, CD99L2, UGDH, CYBA, LRRC17, ITGBL1, MYOCD, GAS6, FAM114A1,
RPS6KA3, NID1, IGFBP7, PTGFR, TMEM158, LOXL1, KLHL5, RGS3, FKBP9, SVIL, FGL2, MEGF6, IL4R, THBS1, UBASH3B, CD82, ST6GALNAC2, CTHRC1, ANTXR2, CYGB, GALNT5, STN1, IRX3, ITGB5, WWTR1,
LRP10, SHROOM3, CCN2, RHOC, SYNE3, AL078584.1, COPZ2, BST1, EDIL3, MAP3K5, CDK2AP1, TPST1, HTRA1, SPATA20, HLA-C, CDH2, MMP14, ZHX3, PHF19, PLAT, IGFBP3, S100A3, ADAM10, PTPRJ, ZEB1,
BIN1, CD47, CCDC149, BTD, CHST1, CYBRD1, CTSZ, ADAM15, P3H2, RGS20, SLFN5, DACT1, SDC4, ANKH, SERPINB6, SMIM14, CAPN5, TMEM263, SCFD2, RIPOR2, EGFR, COL6A2, HACD1, CA12, NHERF2,
OSBPL10, SYTL2, DHRS3, CTSB, FAM3C2P, UNC93B1, RAI14, PAMR1, CCBE1, EFNA5, TNFSF18, IRAK2, SIX4, TMEM51, AC008522.1, MMP2, OGFRL1, SRPX, KCNMA1, HHIPL1, PLOD1, PLOD2, COL1A1, RNF152, RP11-638I8.1

Down-regulated or lower (250):
CTD-3214H19.16, MAP2K5, MGARP, EPHA5, ZNF589, SEC11C, XG, KCNE3, MBD3L3, TRPC4, DAB1, RP11-432M8.8, IGF1, SPATA6L, SLC24A3, IRS2, FAM238B, KDM7A, CCK, DNAL4, PAPPA, XAGE2, UGT3A2, PROKR1, GMNC,
GFRA2, SYNPR, ACTN2, GDF6, CYYR1, OR2A9P, TAFA5, CALCB, HOXD13, DIPK2A, UBE3D, MYOM2, NCKAP1L, PLPP6, ABHD6, RGPD5, PRRT4, RP11-131M6.1, STRBP, CDH12, LRATD2, APELA, EXOC6B, CES1, MROH2A,
CCND2, NPY1R, RIMBP2, RPL4P1, SYT1, TMEM98, MTCL3, JPH1, ADRA1D, PFKFB2, DCLRE1A, BEX2, SH3GL3, TRHDE, CSPG5, RP11-369K16.1, CCNA1, FZD3, PRKCB, DGKK, KIAA0408, CADPS2, PDSS1, CARD11, CPB2,
NELL2, NGFR, CDH8, MARCHF1, CACHD1, LRFN2, PRSS35, FAM162A, SLX4IP, PKP2, SLC5A6, MYO1D, DLG2, MTARC1, KCNH5, SORD2P, CD36, SHF, ATP1A1, XKR4, APCDD1, SORD, SERTM1, ABCA5, SLCO5A1,
PTGER3, MTFP1, PEG3, SMAD9, SLC10A7, SIAH3, POU4F2, POU3F1, PCSK2, RAP1GAP, UTS2, ADGRG2, ID4, HMCN1, PCDH7, NPY, BARHL2, BCL2, N4BP2, PALS1, WWOX, CHORDC1, BCL11B, PATE4, CHD3,
DSEL, YPEL5, DAPK1, OTX2, A2ML1, PCDH11X, ANTXR1, AMER2, NLGN4X, EPB41, SFXN4, DCDC2, OLFM3, FEZF1, PCDH10, SCNN1G, OLFM1, RYR2, RGS7BP, NR0B1, ADGRA1, PHOSPHO1, ZC3H13, KCNN1, STEAP2,
TENM1, DCC, KAAG1, PRAMEF14, CAD, FUT9, SRD5A3, SOX4, ERBB4, DUSP19, DKK2, SYT6, DLGAP1, SNX18, TTYH2, SMARCC1, CXADR, ZDHHC3, KIAA1217, C3AR1, ISM2, TRDN, RERE, CLCN5, MYO10,
RHOH, ZMAT4, JADE3, OR4A11P, ALX4, RP3-403A15.5, TRIM9, CSRNP3, TPBG, COCH, FZD1, FAT4, TRAV5, PGLYRP2, DACT2, HJV, TSPAN13, LBH, FCGRT, PPIAP26, METTL24, SLAIN1, MBD3L5, BMP15, TNFAIP6,
DNAJC12, PKIB, RMND5A, BEX1, RAB11FIP1, GRP, CLVS2, GRIK2, ARL6IP1P1, ADRB1, ADRB3, ETS2, CPEB2, ITGAM, RBM11, SLC15A2, TRAV1-2, CAV2, RP11-552J9.9, CYRIA, HS3ST4, ENPEP, MAN2A1, KDSR, ZNF704,
EGR2, TRMT9B, CUX2, TDG, TRAV3, CHN2, EFNB1, SV2B, ITM2A, SLC30A3, QRFPR, HAND2, MGAT4C, TFEC, MAP7D2, KALRN, CALM1, PKP1, SLC26A2, NDUFC1, STEAP1, ROBO2, GDAP1, CLSTN2, SCNN1B
